Organism: Homo sapiens
Source: Enrichr library RNAseq Automatic GEO Signatures Human
Set type: genes differentially expressed between conditions of a GEO RNA-seq study

Up-regulated or higher (250):
ABCC4, ABCD3, ADAM12, ADAM9, ADAMTS3, ADAMTS5, ADAMTSL4, ADIPOR2, AGPAT4, AK5, AKR1C1, AKR1C2, AKR1C3, ALCAM, ANO10, ANPEP, ANXA1, ANXA2, ANXA4, AP1S2, ARL4C, ARMC9, ARPC1B, ASIC1, ATXN10,
B4GALT5, BACC1, BIN1, BNIP3L, BRPF3, C12orf57, CANX, CAV2, CD151, CDK2AP1, CDR2L, CKAP4, COL18A1, COL1A1, COL4A1, COL4A2, COL5A2, COL8A1, CREB5, CRYAB, CTNNB1, CYB561, CYB5R4, DACH1, DBN1,
DCAF12L1, DCBLD2, DCUN1D1, DENND2A, DHTKD1, DNM2, DOP1B, DPY19L1, DPY19L3, ECM1, EDIL3, EGFL7, EIF2S3, EIF5A2, ELOVL5, EPHX1, EXOC6, EZR, FADS2, FAM114A1, FAM162A, FBN1, FGFR3, FHL1, FKBP10,
FKBP14, FN1, G6PD, GALNT14, GALNT7, GFRA1, GLCE, GLIPR1, GNB1, GNG10, GPC6, GSN, HACD2, HAS3, HERPUD1, HIPK3, HK2, HMCN1, IGF2BP3, INPPL1, ITGA1, ITGAV, ITGB1, ITGB8, KBTBD7,
KCNIP1, KCNMA1, KDELR3, KITLG, LAMP2, LAPTM4B, LBR, LDLR, LIMD2, LIN7A, LIPA, LOX, LOXL2, LRRC58, LRRC61, LSAMP, LYPLA1, MAGED1, MAGED2, MAGED4, MAGED4B, MAL2, MALT1, MARCKS, MARCKSL1,
MATN2, MCAM, MGAT2, MINDY2, MMP10, MMP16, MRC2, MSLN, MXD4, MYL9, MYO1C, NBL1, NECTIN3, NHERF1, NRAS, NRP2, NSUN4, NT5DC2, ORAI2, OSBPL8, OSTM1, P3H3, P3H4, P4HA1, P4HB,
PANK3, PAPSS1, PAPSS2, PCOLCE, PCYOX1, PDGFRB, PDIA5, PDLIM5, PDLIM7, PGAM1, PGM3, PHLPP2, PLA2R1, PLIN3, PLXNA3, POGLUT2, PPP6R3, PRDX4, PRKCSH, PRR16, PSAT1, PTBP3, PYGB, QKI, RAB3B,
RAB6A, RAP2B, RBPJ, RELN, RGS5, RP11-382A20.3, RP2, RP5-862P8.2, RUNX1T1, S100A4, S1PR1, SARDH, SDC3, SELENOF, SEPTIN10, SERINC3, SERPINF1, SERPINF2, SFXN1, SHMT1, SIGIRR, SLC16A3, SLC16A7, SLC23A1, SLC31A1,
SLC38A1, SLC38A2, SLC39A14, SLC44A1, SLC44A4, SLCO3A1, SLIT2, SLITRK3, SLITRK5, SMAD5, SPPL2A, SPTLC3, SRD5A1, SRPK2, STAG1, STEAP3, SUCLG1, SUGCT, SUSD1, SYNC, SYPL1, TAGLN2, TBL1XR1, TCEA1, TGOLN2,
THBS1, TIMP1, TMEM123, TMEM144, TMEM170B, TMEM47, TMEM64, TMOD3, TMSB10, TMX1, TPM4, TRABD2A, TSPAN14, TXNDC12, TXNDC5, UBE2K, UBE2Q2, UCP2, UGDH, VKORC1, VTA1, WWP1, ZDHHC1, ZDHHC2, ZNF185

Down-regulated or lower (250):
RCBTB1, SELENOW, NAPB, NAT10, OPTN, PARP6, THAP12, PFKFB2, SETDB2, PPA2, ABHD4, MAFK, WDR77, SBDS, NHLRC3, DDR1, RNF14, CEP126, SPAG1, GUF1, SAA1, DNAJC16, PLSCR1, NIPAL3, RBM19,
SOCS2, TRIM5, ITM2C, DENND4B, UBE2L6, NOAZFP, CGN, ABLIM3, SBDSP1, SCPEP1, VPS18, ACER2, ANKRD46, TMEM231, BAMBI, PSMA6, SULT1C2, PHF8, MTMR6, RPL9, ZNF641, ELL2, IFITM2, ASAH1, GPRC5A,
DHX58, MLLT6, GM2A, PSMB8, H1-10, ST3GAL5, KCNJ2, AGAP2, WDR70, STAT2, SAA2, MAGT1, PARP10, OCRL, SRPX, GGACT, RPRD1B, LRRC37A16P, LIPH, NSMCE4A, CEP72, SCML1, ILDR2, SNHG32, LAMB3,
ENOPH1, MIF4GD, GTF2E1, CPNE8, MRPS2, NEMP1, ZCCHC2, M6PR, SP100, UTP25, MBP, NT5C3A, F11R, TLR1, METTL5, PRKAB2, IFI35, RPL36, CASP7, BTN3A1, SMPDL3B, MINDY1, TRIM69, TAMM41, CYB5R5,
YARS1, TJP3, RBM28, TAP2, CASP4, TLR3, TRANK1, SMUG1, HLA-F, SLC25A24, GBP3, WDR41, IFIT3, MYO18A, TLR6, SLC24A1, B3GNT5, FAM13B, SEPTIN11, OAS1, ESRP1, PARP14, GOT2, HSPB8, BTN3A2,
SLC36A1, BICDL1, BLVRB, EXOC4, PARP9, TMEM106C, BBC3, ZBTB39, CMTR1, JOSD1, KIAA1217, OAS3, SMG9, ZDHHC13, TONSL, RABEP1, BCL2L2, UAP1L1, MIPEP, TOP2A, SH2D3A, CLDN15, GTF2IP13, TMEM126B, AAGAB,
APOL6, IFI30, GOLT1A, MORN4, LRRCC1, CDS1, DGKG, TRIM14, TGM2, STK38, EPG5, CXCL1, VPS36, PERP, DTX3L, LETMD1, DEF8, OBI1, AL589743.1, MDN1, C8orf33, FANCD2, FNIP2, BOD1, DDHD2,
PFKM, EXOSC8, LRRC8B, MYCBP2, LRRC37B, RSAD1, KLHDC7A, DGLUCY, MREG, VCAM1, AAAS, NUDT17, ABCA5, RNASEL, IFT46, EIF4EBP2, MKI67, C1S, ARHGAP19, SPEF2, THBS3, WWP2, SYBU, TACC2, HSPE1,
ATP6V1B2, ASNS, YBX3, PCDHB14, PPIP5K2, VEPH1, SAAL1, IFI6, AKAP1, SLC6A15, HES4, PCDHGA4, ADGRG6, CXCL16, EXTL2, IRF9, KCTD7, LRATD2, REX1BD, SCML2, HSD17B14, RP11-206L10.2, ZNF219, SEC61A2, DNMBP,
ABCE1, TMEM38B, CPEB4, ARHGEF9, CTCF, MARVELD2, PPM1K, SLC19A2, STRIP2, UNG, C19orf48P, ANKRD28, KRABD4, TMEM184A, SVIP, CTSS, SAMD9L, RAB11FIP4, QDPR, LARS2, LAP3, AVL9, GTF2IP20, KAZALD1, BOLA3

Gene set: Ctcf Rad21 Slk Kshv GSE138937 2
Study: GSE138937
